Gene list: AD-14-QD12_0.01uM
Species: Homo sapiens
Database: Harmonizome dataset NIBR DRUG-seq U2OS MoA Box Gene Expression Profiles
Description: Dose=0.01uM, 5-[1-Fluoro-3-hydroxy-7-(4-hydroxy-4-methylpentyl)naphthalen-2-yl]-1,1-dioxo-1,2,5-thiadiazolidin-3-one, Protein tyrosine phosphatase-1B inhibitor;T-cell protein tyrosine phosphatase inhibitor targeting PTPN1, PTPN2 (Novartis, 17747481)
Link: https://pubchem.ncbi.nlm.nih.gov/compound/17747481
Set type: drug perturbation
Association: gene-drug perturbation associations by differential expression of gene following drug perturbation
Measurement: gene expression by RNA-seq

Increased expression (2):
SNRPD2, GLS2
